Silenced gene: SUPT4H1
Species: Homo sapiens
Database: CM4AI KOLF21J CRISPRi Gene Perturbation Atlas, Harmonizome

Up-regulated genes (272):
LMO1, GPX1, DMBT1, FAH, PPEF2, VASH2, LRRC37A, PIWIL2, LCAT, GPATCH8, TMEM39B, PTGIR, GMNC, LY6H, RBM44, GRK7, RPS12, METTL23, LCN12, TAT, EPHA5, TMEM225B, GPR27, LOC114841035, RPS25,
CNFN, FAM107A, HORMAD1, VIM, ZNFX1, LAMC1, PLPP4, NPIPB8, TAF9B, MAB21L3, FAM240C, PARD3, CLDN16, EEF1G, NUBP1, RPS4X, NDUFS5, GRAPL, BBS5, SELENOW, HSD11B1, MKRN3, GOSR1, OR13A1, SLC28A2,
FLNA, MLLT10, AURKB, TBC1D3L, DDX4, ANGPTL6, TRIM74, USP28, A2ML1, F5, HNRNPA1L3, CHRNA1, MRPL11, AJM1, GLOD5, RGS16, LEO1, GREB1L, ABCA9, EIF4E1B, CRHR1, FKBP1A, MICOS13, CFAP52, SPHK1,
PEAR1, HOXD1, VKORC1, RUFY1, ASB9, ANGPTL7, SLC22A8, PAX6, AMPD1, ASIC4, LOC102724877, PLEKHH2, TSSK4, KLHL6, POLR1A, BPIFB4, CCDC166, TREM2, ZC3H11D, DSTN, NYX, SLC4A1, SUSD2, PPP1CB, GCGR,
FUS, CXorf49C, FAIM2, GCK, PRDM1, IFITM2, NPHS2, NAT2, TMEM176B, DYRK1A, BAAT, PLAC8, ZNF177, CHRM5, C2orf66, LHX5, SIX5, TF, CYP26C1, CRYBB2, PALMD, ASB13, EIF3K, GSTT2, IL12RB1,
CCDC107, RDX, TEX19, C5orf22, INHA, FOXO3B, PALLD, TDRD10, ACSM1, H3-3A, PRDM7, C4orf50, RYBP, LPP, SERPINB11, CPHXL, SLC33A2, NAPG, HEPHL1, PAPOLA, PCED1B, RHOJ, DYNAP, SFMBT2, TMEM63A,
CDH19, CHRNB3, CD68, OR7D2, CCL27, SIRPA, NANOGNB, NT5DC4, ATP5MK, CDRT15L2, CA7, RPE, TGM6, ITGA10, HOPX, KIF4B, AADACL4, DYNLT1, TMSB10, UBA7, RPS26, MEGF10-DT, DCX, TSHZ1, PHF3,
TAPBPL, POLG, CCDC121, TAS2R3, CXCL13, MAU2, PARL, CPO, TPRG1, TAS2R13, HPGDS, HSPA6, ROM1, MYH10, BLCAP, ACKR3, OR2A25, CDK2AP2, ETV2, MUC7, LY6L, ZRANB3, CYP4A22, SRRM1, IGSF22,
STAP1, ANKRD33, VCF2, ABHD1, ABCB11, DENND6B, H3C4, PSMB1, TMEM150B, GML, AGXT2, NDUFB1, MAPK1, FTH1, TACR2, HHIPL1, OLIG1, DEFB106B, ALG12, IQCE, GPR150, CFAP65, EIF2AK1, AGT, SLC25A6,
SMIM38, TMEM108, STING1, GTPBP6, LRRN4CL, MYL9, RPL14, CPSF1, COXFA4L2, RPS20, CASQ1, ZMYND12, KCNE1, PCDHGB4, LVRN, FSCN2, BMPER, BRMS1L, POF1B, NKX6-1, POU3F1, FAT3, LRRC56, CES4A, FABP12,
PCDH11X, SPINK13, H2AC20, GNA15, FKBP6, NXPH4, PRR20G, COX4I1, FGF12, BSX, RTN3, ACR, HAL, CFAP107, FOXC2, SMIM45, PJVK, ARG1, C9orf57, SERPINB10, CLEC14A, GLRB
